# telmisartan homo sapiens gpl6244 gse42808 chdir

Organism: Homo sapiens
Source: Enrichr library Drug Perturbations from GEO 2014
Set type: genes differentially expressed after treatment with a drug or compound
Resource: http://www.ncbi.nlm.nih.gov/geo/

Up-regulated or higher (5):
ANKRD36, CRIPTO3, GAGE8, LRRFIP1, SNORA16B

Down-regulated or lower (7):
- GPAM (glycerol-3-phosphate acyltransferase, mitochondrial)
- H2BC12 (H2B clustered histone 12)
- HSP90AA6P (heat shock protein 90 alpha family class A member 6, pseudogene)
- RFC1 (replication factor C subunit 1)
- SNHG1 (small nucleolar RNA host gene 1)
- SNORD116-18 (small nucleolar RNA, C/D box 116-18)
- TPT1 (tumor protein, translationally-controlled 1)

Study: GSE42808
